Organism: Homo sapiens
Source: Enrichr library LINCS L1000 Chem Pert
Set type: genes differentially expressed after treatment with a drug or compound
Resource: https://clue.io/

Up-regulated or higher (36):
C6orf62, AFF1, P4HTM, ADAP2, DYRK2, DRAM1, LYRM1, APOE, GNB1L, JPT2, ITGB3, DDB2, ATXN2L, DHX9, FAM135A, CBLL1, PSMG1, ANO10, MPC2, PMPCA, ZNF83, HEMK1, GHR, ICAM3, DAG1,
HLA-DRA, NUBP2, ACOX1, ZNF821, NR2F6, H2AC11, LINC00472, DGCR6L, WASHC3, GGA1, TIMCC

Down-regulated or lower (70):
PTBP2, ASB1, GYG2, G3BP1, ATP5MJ, EEF1A2, OXCT1, CEP68, C2CD2, PAK4, ATP6V0C, BAD, ITGB5, GAR1, LCK, ADCY9, VAT1, NRG1, ARHGAP28, ZNHIT3, ADCK2, FAM234B, DAXX, ZNF79, PRUNE1,
AHNAK, ZFAND5, FGL1, CDKL5, GTF3A, CYP2D6, PDHX, ASXL2, ATF7IP, CLCNKB, AJAP1, STAT5B, EGFR, OR2W1, SMYD3, ZNHIT2, ARFIP2, ADK, COL4A6, ACTL8, BTN3A1, COL5A1, TRAP1, ZNF787, CENPS,
SPTAN1, CTTN, MPP3, FGF18, TCP1, HOXA5, ZNHIT6, GPATCH3, MYL9, JPT2, DBP, GTF2A1, BNIP3, CTRB2, ZNF783, COPS7B, CTDP1, CD84, ENDOU, SLC29A1

Set: CPC004 VCAP 6H-mitomycin c-10.0
